Non-Structural Ns1 Localization Anatagonism GSE156060 3
Homo sapiens, Enrichr library RNAseq Automatic GEO Signatures Human

Study: GSE156060
Set type: genes differentially expressed between conditions of a GEO RNA-seq study

Up-regulated or higher (250):
NFKBIZ, MIDN, CARINH, IRF2, HSPA1A, SMAD7, NUAK2, FBXW10, CDC37L1, NOCT, PLEKHA4, FOS, ANKRD30BL, YTHDC1, CYP1B1, MX1, ENC1, DNAJB6, PARP10, SAT1, ETS2, MLKL, ID3, CCL5, PTGER4,
DUSP6, TRAFD1, GADD45A, MXD1, IFNL1, MX2, SP110, LIF, PPP1R15A, CDKN1B, NFKBIA, SAMHD1, MAFF, BHLHE40, CMPK2, IFIT2, TRIM25, CCN2, POLR2A, CEBPD, CACYBP, MSX1, CEBPB, AZI2, CHD2,
PRR15, DNAJA1, AMOTL2, HELZ2, IRF7, SRSF7, IFI35, KLF10, UBC, GDF15, JUN, IFIT1, BBC3, IER5, EPHA2, DDX60L, HSP90AA1, PARP12, ETV3, PPM1K, MAP3K8, HLA-B, RYBP, TNFAIP3, JUNB,
CDKN1A, NLRC5, TBX3, SLC71A1, GBP1, PDE4B, MYC, PLAUR, SERPINE1, TGM2, FBXW10B, SOCS1, PNP, ATF3, SHFL, BCL6, TRIM21, DTX3L, SDC4, PARP9, SAMD9L, IFI6, PNPT1, IFNB1, OAS2,
TUFT1, ZC3H12A, PIK3AP1, PLSCR1, DUSP1, ZFP36, LAP3, ZC3HAV1, AVIL, RASGRP3, PTCH2, MT-ND5, TAP1, STAT2, HERC6, BATF2, PLAAT4, TRIM38, PML, AEN, PRKD2, CCDC117, OAS3, BCL3, IFIH1,
DDX60, UBE2L6, IFNL3, TNFSF10, SERPINB9, C3orf38, PSMB9, ID1, HSPB1, ZNF503, HSPA1B, TNFRSF10D, HERC5, CFB, MTRNR2L12, BTG2, B2M, PMAIP1, NCOA7, ZFP36L2, MT-ND1, ENGASE, SELENOW, HLA-F, STAT1,
ARRDC3, MT2A, MT-CYB, IER2, DNAJB1, NAPA, KLF4, CSRNP1, SERTAD1, HLA-C, RND1, RBBP6, MT-CO1, CCL2, CAVIN2, MT-CO3, MYD88, APOL6, CITED2, EGR1, USP18, SPINDOC, EFNA1, CDKN2C, ERAP2,
RNF19B, CSF1, FKBP4, EPC1, TRIM26, EAF1, EHD4, HSPH1, BAG3, IRF2BPL, IFNL2, PPP1R18, FST, B4GALT5, NT5C3A, SP100, HLA-E, TDRD7, CEACAM1, RCAN1, SOCS3, GADD45B, IFITM2, PSME1, IFITM3,
RND3, TRIM14, IFI16, IFIT3, IFIT5, REC8, CCN1, OGFR, MT-ND4, PLLP, JMJD6, BCL10, ZNFX1, TRANK1, MTRNR2L8, EDN1, IRF9, ADAMTSL4, HSPB8, MT-CO2, IRF1, CXCL10, RIGI, TRIB1, ISG15,
HIP1R, ISG20, RP11-468E2.4, CH507-42P11.8, CASP7, PARP14, OASL, CNP, PSME2, AC010970.2, ANKRD1, PSMB8, USP43, POU2F2, HSPA6, EIF2AK2, HES4, SAMD9, FERMT3, APOL2, LRIF1, CHORDC1, SNPH, DEDD2, OAS1

Down-regulated or lower (250):
ABCC2, ABHD15, ABL2, ACACA, ADCY6, ADNP, ADNP2, AHNAK, AHNAK2, AKAP11, ANKRD40, ANKRD50, ANKRD52, AR, ARHGAP11A, ARID2, ASH1L, ASPM, ATF7IP, ATG2B, ATP2B1, ATXN1L, ATXN7L3B, BIRC6, BLTP1,
BOD1L1, BRCA1, BSDC1, CAD, CDC42BPA, CEBPZ, CELSR1, CENPF, CENPO, CEP170, CEP97, CIT, CKAP2L, CKAP5, CNNM1, CNOT12, CTNND1, DCAF1, DDX11, DDX17, DENND11, DHX8, DMXL2, DOCK5, DST,
DYNC1H1, DYNC1LI2, EFNA5, EGLN2, ENTPD4, EP400, EPG5, ERMP1, ERRFI1, ESPL1, EXOSC6, FASN, FASTKD5, FBN2, FBXO30, FCGBP, FEM1B, FLNA, FLNB, FNIP1, FRAS1, GAPVD1, GCN1, GCNT3, GLG1,
GPRC5A, GPRIN3, H6PD, HCFC1, HEATR1, HEATR5A, HECTD4, HERC1, HERC2, HILPDA, HSPG2, HUWE1, IGF2R, IGSF3, INHBB, INTS5, IQGAP3, IRF2BP2, IRS1, ITPRIPL2, JPT2, KANSL3, KDM3B, KHNYN, KIAA0232,
KIF13B, KIF14, KLF13, KLHL9, KMT2C, KNL1, LAMB2, LAMC1, LEMD3, LENG8, LMNB1, LONRF2, LRP6, LRRC37A4P, LRRC58, MACF1, MAML1, MAML3, MAP1B, MAPK6, MARCHF7, MAT2A, MAVS, MDN1, MED13,
MED13L, MED22, MGA, MICAL3, MIS18BP1, MLXIP, MOGS, MON1B, MON2, MRTFB, MSH6, MTCL2, MTR, MUC5B, MYBBP1A, MYEOV, MYH9, MYO18A, MYO9A, NCOA3, NFE2L1, NHLRC2, NINL, NOP9, NRIP1,
NSD1, OGA, OGT, OSGIN1, PANK3, PCED1B, PCNX1, PFAS, PFKFB3, PHRF1, PLEC, PNMA2, POGZ, POLR1A, PRKDC, PRPF8, PRR14L, PSKH1, QRICH1, RAB11FIP2, RANBP2, RANBP6, RAPGEF6, RAPH1, RBM12,
RBM14, RESF1, RIF1, RNF19A, RNF40, RRP12, RTL6, SACS, SEC16A, SEC24C, SETX, SFPQ, SLC26A2, SLC35E2B, SLC45A4, SLC46A1, SLC6A6, SLF2, SMAD5, SMCR8, SMG9, SNRNP200, SNTB2, SNX33, SOCS4,
SON, SOS1, SOS2, SPTAN1, SREBF1, SRSF5, SRXN1, ST6GAL2, STEAP2, SVEP1, SYNE1, TARDBP, TASOR, TBC1D2B, TBX18, TCAF1, TENT4A, THSD7A, TLN1, TLR6, TMEM115, TNRC6B, TNS3, TRRAP, TSPYL5,
UBN1, UBQLN2, UBR4, UNKL, USP34, UTRN, VPS13A, VPS13C, WDR6, YTHDF3, ZBED4, ZBED6, ZBTB10, ZBTB4, ZBTB40, ZBTB44, ZFC3H1, ZKSCAN1, ZNF12, ZNF142, ZNF260, ZNF33A, ZNF469, ZNF609, ZNF652
